Set: Circrna 103758-Mirna-19B-3P-Cit Migration Bladder Rhoa-Rock GSE147983 1
Species: Homo sapiens
Database: Enrichr library RNAseq Automatic GEO Signatures Human
Study: GSE147983
Set type: genes differentially expressed between conditions of a GEO RNA-seq study

Up-regulated or higher (250):
TDP1, BLM, DYRK2, LIMK2, SAMD9, TAPBP, IKBKE, LASP1, SPDYE16, SERPINB3, CDC20, SH3BP2, AURKB, KIF15, HMMR, FANCI, SHMT2, KIF2C, KIF2A, TEDC2, ANOS1, APBA2, EZH2, GABRP, ACLY,
TOP2A, SCD, IQGAP3, KRT6A, KIF20A, NSD2, ARHGAP11A, RACGAP1, BCL2L11, CDCA5, SNX30, OIP5, CDCA7L, CKAP2L, TMSB15A, UHRF1, DCP2, PKMYT1, DSC2, CBX2, TROAP, H2BC20P, TTK, UGGT1, TACC3,
BRCA2, TPX2, SOCS4, TTYH3, KIF18B, HMGB3, CYP27B1, RRM2, MINAR1, PDIA4, POLQ, NUP62, NIN, PAQR4, DEPDC1, CEACAM5, SMC2, AURKA, TIMELESS, BUB1, C4orf46, CEP135, PBK, HJURP, MELK,
SKA3, SIPA1L3, PTPRT, PLK4, KIF11, SGO1, TICRR, SIKE1, ASPM, TYMS, RCC2, GGH, ITPR3, HS6ST1, CENPE, SMC4, PFN1P2, EIF2AK1, MYB, GPRIN1, TUBB, TRIM59, NUDT5, RBM12B, NCOA3,
DR1, AREL1, DLGAP5, SPIN4, FSCN1, TIFA, SGO2, CBX8, CDCA8, ZNF184, CKAP2, RAVER1, CLSPN, CALR, PRORP, TBX15, ADAR, MZT1, ENTPD4, NFE2L3, FOXM1, ESCO2, PHF6, RAD51, RAD51AP1,
AL109923.1, IGFBP3, CDC25C, FAM91A1, TOPBP1, ANLN, CDC45, CDCA2, SKP2, H2BC9, WDR62, PACC1, ECT2, NUSAP1, SHKBP1, BRIP1, PTTG1, KIF4A, SLC5A3, SERPINB4, RP5-1022E24.6, EFNA4, XPO1, CBX3, INCENP,
LMAN1, CBFB, ZFP69B, KIF24, UHRF2, PGF, CENPF, TRAF2, CDCA3, ZNF107, VHL, RTKN2, CA2, CMTM1, NDC80, NEK2, STRIP2, MOGS, R3HDM1, TK1, POLE2, DNMT1, CASP2, FGF11, LRRC8D,
GRIN2D, GNPTAB, CDK1, DUXAP9, MKI67, PCNA, OTULIN, KIF18A, MEX3C, PRC1, COPG1, TCF3, ATR, SPRING1, MARCKSL1, NICOL1, ZWILCH, NCAPG, LMNB2, GORAB, E2F7, CAD, CCNA2, SERPINB13, PARP14,
ATP5MF-PTCD1, ITPR2, CDK5R1, TRIP13, KNL1, WDHD1, KIF14, DIP2B, STMN1, KNSTRN, CXCL6, NEIL3, ASF1B, SFXN1, POLD1, KIF23, ZNF92, BUB1B, BIRC5, CTD-3138B18.4, LRRC61, NUP50, PRR11, DTL, PARPBP,
KCTD5, SLC25A15, SPDL1, ZBED4, ESPL1, CFAP119, ZWINT, CEP55, PATL1, MEN1, XRCC4, SMARCB1, DIAPH3, FADD, LIG1, TRAPPC10, SQLE, SHCBP1, UBE2C, AUNIP, CFAP20DC, GTSE1, PIMREG, NUF2, CD82

Down-regulated or lower (250):
A2M, ADAMTSL3, ADCY5, ADRA1D, AKAP6, ALDH2, ALKAL2, ANKS1B, ARHGAP10, ASB2, ASPA, ATP1A2, ATP2B4, BCL2L2, BDNF, BMERB1, BRSK2, C16orf89, C1orf21, C1QL1, C1QTNF2, C1QTNF7, CACNA1H, CACNB2, CADM3,
CAMK2G, CAMKK1, CCDC107, CCDC136, CCDC178, CCND2, CDIN1, CETN2, CFAP68, CFAP91, CFD, CFL2, CHD5, CHMP1B2P, CHRM2, CHRM3, CKB, CLEC3A, CNKSR3, COBL, COL21A1, COL28A1, COL4A6, CORO2B, CSPG4,
CSRP1, DBNDD2, DMD, DMPK, DNAJC1, DNMBP, DSCAML1, DSTN, DTNA, ECRG4, EDNRB, EFCC1, EGFL8, EIF3L, ENPP6, ENTREP1, EPHA5, EPM2A, FAM107A, FAM149A, FAM178B, FAXC, FILIP1, FXYD1, FYCO1,
GADD45G, GATA5, GKAP1, GLP2R, GNAL, GPAT3, GSTM2, GSTM5, GYG1, HAAO, HSPA2, HSPB3, HSPB8, ICA1L, ID4, IFT38, IL1RAPL1, IL3RA, IMMP2L, IMPA2, INPP5A, INSYN1, ITGA8, ITGB1BP2, ITPK1,
JPH2, KANK1, KCND3, KCNMB1, KCNQ4, KIAA0513, KLHL23, KLHL41, LCN6, LGI4, LMO3, LONRF2, LONRF3, LPP, LRFN5, LRRC4B, LTBP4, MAMDC2, MANBAL, MASP1, MCAM, MGMT, MKX, MMRN2, MOB2,
MROH7-TTC4, MTURN, MUSTN1, MYL6, MYOC, MYOCD, MYOM1, MYOT, MYZAP, NACC2, NCS1, NDUFAF4, NES, NFASC, NFIA, NIBAN1, NLGN1, NPDC1, NPTXR, NPY6RP, NT5DC3, ODAD2, OR7D2, PCBD1, PDE1C,
PDE4D, PDK4, PEX14, PGM5, PI16, PID1, PITPNM2, PLAC9, PLCD4, PLPP3, POPDC2, PPP1CB, PPP1R12A, PPP1R12B, PPP1R12C, PPP1R14A, PPP1R3B, PPP1R3C, PPP2R2B, PREX2, PRKAA2, PRKAG2, PRKAR2B, PRNP, PRPH,
PRRT2, PTBP2, PTCHD1, PYGB, PYGM, RAB9B, RASSF3, RBFOX3, RBPMS, RBPMS2, RCAN2, REEP1, RFX2, RGS5, RNASE4, RND2, ROCK1, RP11-64B16.2, RPL23AP1, RTL5, RYR3, SBDS, SBSPON, SCHIP1, SELENOW,
SEMA3E, SGCA, SGCG, SH3BGR, SH3GL3, SLC25A23, SLC25A4, SLC29A1, SLC2A8, SLC8A1, SLMAP, SMTN, SNTA1, SNX21, SORBS2, SPOP, SRPK3, STOX2, STUM, STXBP6, SUCLG1, SVIL, SYNPO2, TACC2, TACR2,
TAFA2, TCEA3, TCEAL1, TCEAL2, TCEAL3, TCEAL4, TCF21, TENT5A, TES, TIPE3, TLCD4, TLE2, TMEM245, TMOD1, TMTC1, TP53INP2, TPPP, TTLL7, UBE2D4, USH1C, WFDC1, WIPF3, WLS, WNT2B, ZSCAN18
